linc1316 experiment 69
Mus musculus, LncRNA2Target, expression changes after lncRNA knockdown or overexpression

Genes that go up (186):
1500010C09Rik 1700013H16Rik 1700088E04Rik 2310002F09Rik 4931406H21Rik 4931419H13Rik 4933409G03Rik 5031425E22Rik 5830405M20Rik 9430034F23Rik A030014E15Rik Adam11 Amot Ankef1 Ankrd33b Ano1 Aox1 Ap3b2 Ap5z1 Apbb1ip Arhgap6 Arhgef40 Asb4 Asic4 B3galnt1
BC017158 BC048679 Bicd1 Bmp8a Bmper Borcs8 C030014L02 C130083B21Rik C230086J09Rik Calb2 Calm1 Calr3 Camk2d Capn6 Cbx8 Ccn3 Ccnt2 Cdh5 Cdh7 Cdkn1c Cdx1 Cfhr2 Cftr Ch25h Chsy3
Cldn34b2 Cnppd1 Cobll1 Col13a1 Commd3 Commd7 Cpne5 Cr1l Cryga Csmd1 Ctdsp1 Cxcr4 Dab2ip Dapk2 Dgat2 Dkk1 Dnajb3 Dram1 Ear1 Efhc2 Egr2 Elac1 Emb Evi5l Evx1
Fam219a Fam32a Fkbp14 Fndc9 Foxb1 Frzb Fuca1 Fut2b Fxyd4 Gamt Gata2 Gata6 Gfra1 Glb1l Glyat Gm32819 Gm6812 Gpnmb Gpr83 Hgf Hhip Hivep1 Hivep2 Hoxc6 Hspa12b
Ifi207 Igflr1 Iho1 Il33 Ing4 Irx1 Kcns3 Klhl11 Klra7 Krt28 Lhx1 LOC435333 Loxl4 Magea9 Mageb4 Mir100hg Mospd1 Mras Mrps18b Msx2 Mtf1 Myh6 Myo15a Nat8 Ncald
Ncoa4 Neto2 Ngf Nipal2 Nr2f6 Nr3c1 Ntn3 Or51g2 Pafah2 Pamr1 Pax9 Pbx1 Plin4 Ppp1r3a Prss12 Prss33 Psma2 Rab32 Rab42 Rbm4 Rhox6 Rhox9 Ric8a Rit1 Rnf183
Robo4 Ror1 Rpgrip1l Rsu1 Rtl5 Rtl8c Sdr42e1 Sema5a Serpina3g Slamf6 Slc51a Smad5 Smarca2 Smoc2 Sox17 Sox9 Spata17 Spmip10 St3gal1 Stil Tmem150a Tmem80 Tor4a Tph1 Trem2
Vipr2 Ythdf3 Zbtb20 Zc3h12c Zc3h12d Zfp324 Zfp407 Zfp467 Zfp658 Zscan4c Zswim4

Genes that go down (69):
Gatad1, Cidea, Med15, Gna14, Ly75, Uchl1, Gnmt, Syce2, Zfp462, Yes1, Dnah8, Lonrf1, Polr3gl, Spast, Itpka, Fbxo7, Tpx2, Snx10, Lancl1, Myb, Glod5, Nrsn1, Sbk1, Blnk, Nrp2,
Slc9b2, Lama1, Carnmt1, Sh3gl2, Dgkh, Mybl2, Dhcr7, Lima1, Scarb2, Gsta4, Usp28, Tet2, Actn3, Dclre1c, Acp6, Pmel, Acap1, Psmd6, Optn, Enah, Cds1, Myo10, Prps1, Apoa2, Cth,
Ralgps2, Asns, Tdrd12, Slc12a8, Hmces, Slc9b1, Casz1, Fxr1, Tekt1, Atp1a3, Clgn, Mea1, Sox2, Nrg1, Dab1, Dlgap3, Frmd5, Dctn1, Lck
